Gene set: FARP1
Organism: Homo sapiens
Source: Harmonizome dataset CM4AI KOLF21J CRISPRi Gene Perturbation Atlas
Set type: gene perturbation
Association: gene-gene perturbation associations by differential expression of gene A following perturbation of gene B
Measurement: gene expression by RNA-seq
FERM, RhoGEF (ARHGEF) and pleckstrin domain protein 1 (chondrocyte-derived). This gene encodes a protein containing a FERM (4.2, exrin, radixin, moesin) domain, a Dbl homology domain, and two pleckstrin homology domains. These domains are found in guanine nucleotide exchange factors and proteins that link the cytoskeleton to the cell membrane. The encoded protein functions in neurons to promote dendritic growth. Alternative splicing results in multiple transcript variants. [provided by RefSeq, Nov 2013] (NCBI Entrez Gene Database, 10160)

Increased expression (271):
KLHL6, SPEF2, HCST, SLC17A8, LRRC3, WNT9B, POU5F2, SLC22A13, MYL10, FAM229A, ANKS4B, PSORS1C1, FAM167A, CSTL1, SLC6A18, C6orf58, ATP13A5, MSC, NTSR1, KANK4, XG, CCDC38, ITIH2, HJV, NSG2,
CCN3, SNAI2, GRM6, TAS1R1, CFAP126, RAB27B, FOXA2, SPX, SLC15A5, CYP27B1, CD300A, PRDM12, OLIG2, PAX8, SOWAHB, HES3, PGBDF, CNTNAP4, AZGP1, PTK6, STEAP4, SIRPB2, OR10A6, ADTRP, XCL2,
CRYGN, OR51L1, RGPD4, TNS4, FAM216B, OR1L8, BFSP2, CIART, C3orf22, PTGFR, OTUD6A, F8A3, MPO, SPRR1B, SCNN1G, ANGPTL5, XCL1, PECAM1, B3GNT9, LOC124902436, C20orf202, MUSTN1, APOBEC3H, GC, LTF,
ZNF683, LRRC72, GNG14, ARHGAP15, SAMD11, NR0B1, MLN, C16orf90, H3C3, PEAK3, GSTT4, ELOA2, MPIG6B, H3-5, VSIR, GPAT3, TMOD4, FKBP6, ASB11, S100B, S100G, HABP2, FOLR1, PDE6A, NYAP2,
NAPSA, TNFRSF13B, SLC6A3, IZUMO3, KNG1, SPINK4, ZFP57, PLCXD3, FOXD1, C1QTNF1, KLRF1, MYH13, TLR6, HOXC4, DSG1, IRF5, VIT, PRB3, PCDHA7, SLC35D3, UGT1A8, GABRD, ERICH4, IL9R, RAD21L1,
SLC13A5, TNN, C11orf91, CXCR6, PKHD1L1, CYP1A1, LMX1B, IL1A, SMIM22, ACSS1, ACOX2, CCDC158, KCNK3, KCNK9, CLIC5, IGFBP7, MRLN, IL21R, GBX2, LAIR2, HLA-DQA1, PTPN22, C18orf63, BCL2L15, NT5DC4,
DMRT1, IP6K3, PENK, CA5A, FBXL22, THBD, PAGE4, CYS1, TRIM55, PCDHGA3, PKIB, KCNA1, RIN1, GFY, TEX19, IBSP, PHOX2A, GCNT3, AHSG, ANGPTL3, PPP1R3A, LPO, AMDHD1, RIIAD1, TGM7,
ACAN, GOLGA8M, VWC2L, NLRP1, FAM9B, EPHB3, NR4A3, PMCH, RAD9B, RDH16, PNLDC1, ISLR2, GPD1, MZB1, TMPRSS13, DEFB134, POU3F2, OR11G2, CD177, NUTM2B, FADS6, OR1B1, CARD9, DRC1, ZNF831,
ZMYND10, PPARG, GPATCH1, CNOT4, SDR42E2, NFE2L3, EGF, HMGXB3, FZD5, EEA1, GOLIM4, SKIL, TIMP1, CARNMT1, SULF1, THBS1, TMEM50A, NNAT, CGAS, EPHA7, SCAF4, SIAH2, KHDRBS1, RGMB, SDF2L1,
ABCA13, NCBP1, SZRD1, KANSL1L, PLIN4, EFCAB12, LANCL3, CPED1, TMEM41A, MSN, IGSF3, CYB561D2, AKIRIN1, TPR, SLC11A2, KIAA1549L, DCPH1, LBH, AGPAT3, HPF1, LCOR, HGF, U2SURP, H4C16, CFAP54,
BHLHE41, ZNF284, OR2F1, SCYL2, CNTFR, ZNF717, LNX1, NDUFAB1, HPS3, MEX3B, XRCC4, PRKAA1, NRSN2, ZSCAN20, EPHA2, DCBLD1, ADAT1, METTL22, MARK1, SPART, ZNF622

Decreased expression (137):
SEMG1, CFAP44, CCDC110, C19orf73, SEMA3B, RNASE4, DUSP15, POU2F3, CX3CL1, ASAH2, C17orf107, RAB36, LRRC36, MANSC4, PAG1, MST1R, MFAP5, CCDC17, B3GNT3, MPP4, PCDHB14, PANO1, RASGRF1, IDO2, ZBBX,
PMP22, CATSPERD, SOWAHD, DNAI7, SMPD2, PPP1R14C, NTF4, CPN1, SCNN1B, XIRP2, PARP3, TMPPE, VAV1, ZC3H11C, FAM209B, PCDHGA7, RAG2, SMIM41, SLC16A11, LARGE2, RNF150, FARP1, LACC1, GHRHR, CMKLR2,
BLOC1S4, CPOX, RHOT2, NT5DC1, PRR15, UNC80, UQCRHL, WDR20, ACYP2, LRWD1, ZNF609, COX7A2L, SLC5A10, LECT2, AKR1A1, MOV10, PPP1R3D, NAP1L5, TFF3, FAH, FBRSL1, CNST, CORO1A, GIPC2, SLC30A8,
LEMD3, RUFY2, N4BP1, MAN2A2, INTS2, MYH3, C17orf114, ATG5, ATP5MC2, FAM24B, GPR173, RAD52, CRTC2, LRRIQ1, RAB5C, ATP1A2, C17orf100, COMMD6, ABHD14A, NME6, SLIT2, MOAP1, GNG2, RPS28, DDHD2,
TRIO, RNMT, SORT1, RNF215, ZNF776, RUNDC3A, SPDYE12, NIPBL, UPP1, ZNF428, RBIS, ZNF181, SIRT7, ANXA7, ZGPAT, ZFAND6, DLEU7, ZNF432, CAMKK1, KCTD18, ITGB4, KCNK13, EMC10, RRAGD, SFT2D3,
ZNF563, APEX1, RDH12, GLRA1, DCAF10, SNAPC3, HDAC5, MAP7D2, RGL3, ZBTB7B, TRAF5, SERAC1
